# Clotrimazole-178 mg/kg in Corn Oil-Rat-Liver-0.25d

Organism: Rattus norvegicus
Source: Enrichr library DrugMatrix
Set type: genes differentially expressed in rat or human cells and tissues after a compound
Resource: https://ntp.niehs.nih.gov/drugmatrix/

Up-regulated or higher (285):
Aard, Abcb11, Abcc2, Abi1, Abtb2, Acaa1b, Adam10, Adam15, Adamtsl4, Adora1, Adra1b, Adra1d, Adra2b, Akap4, Akap6, Akr1c14, Alad, Alas1, Alb, Alpk3, Amigo3, Anapc2, Ap2m1, Apoe, ARD1,
Arf4, Arhgap8, Arl1, Asic3, Aspg, Asxl1, Tat, Atp1a3, Atp7b, Avpr1a, B3gnt7, Baat, Banf1, Bcar3, Bkgd, Bnip3l, Bsg, C17h6orf62-ps1, C3, C9h2orf69, Cacul1, Capn15, Capn9, Ccdc174, Ccng1,
Ccr5, Cdc45, Ceacam3, Ceacam9, CES5, Chrna1, Chst10, Clcn1, Cnnm3, Copa, Copb2, Creb1, Ctsl, Cxcl16, Cyb5a, Cyp1a1, Cyp1a2, Cyp1b1, Cyp26b1, Cyp2c11, Cyp2c22, Cyp2c6, Cyp3a18, Cyp3a23-3a1, Dcxr,
Ddx24, Dhrs3, Dnajc3, Dpf1, Dusp2, Dusp7, Efnb3, Eif2s1, Eif4e2, Emc6, Ephx1, Ercc3, Etf1, Ethe1, Exosc2, Fam107a, Flna, Folr1, Ftcd, Fth1, Gadd45a, Gamt, Gap43, Gatad2b, Gda,
Gdf15, Gfra3, Ghdc, Glod5, Gna15, Gnpnat1, Gorasp1, Gpha2, Grhpr, Grik5, Grm7, Grpr, Gsta2, Gstm1, Hal, Herpud1, Hoxa1, Hpn, Hrg, Hrk, Hsd17b2, Hspa5, Hspb3, Ibsp, Igfbp2,
Il2rb, Ing4, Inmt, Inpp5b, Insig2, Katnbl1, Kcna2, Khk, Kmt2b, Lactb2, Lage3, Lamtor1, Leng9, LOC690257, Mag, Mal2, Maml2, Manba, Manf, Mapt, Marchf6, Marchf9, Mat1a, Mbd3, Mgat1,
Mgat2, Mgat3, Mllt6, Mrpl14, Mrps5, Muc17, Musk, Myd88, Myo9a, Naxe, Ncoa3, Nedd4, Nherf1, Nptxr, Nr0b2, Ntaq1, Nxt1, Odc1, Olr1, Osbpl9, Oser1, Osgin1, P2rx2, P2ry2, P4hb,
Pabir1, Pcna, Pcsk7, Pdia4, Pdlim1, Pebp1, Pgap6, Pgrmc1, Pgs1, Pilrb2l2, Pip5k1c, Pirb, Pkd2, Pklr, Plat, Pld2, Polr2i, Pon1, Ppm1f, Ppp1r15a, Ppp4r3a, Prap1, Prickle3, Prpsap2, Psmb3,
Psmd3, Psmd4, Psmd6, Psmd9, Psme3ip1, Ptpn7, Rai14, RGD1564906, RGD1565157, RGD1565889, Rhoc, Ripk3, Rnd2, Rnf139, Rnf5, Rpl10a, Rpl6, Rrp7a, S100b, Sar1b, Sars1, Scn4a, Sds, Sec22b, Serp1,
Serpini2, Sert1, Setd1a, Sgta, Sh2b1, Shmt2, Slc10a1, Slc14a2, Slc17a5, Slc27a2, Slc28a1, Slc2a2, Slc39a4, Slc6a18, Slc7a12, Slc7a7, Slc7a9, Slco1a1, Slk, Slpi, Slurp1, Smad5, Smim14, Spon2, Srd5a1,
Srm, Srrm2, Sstr2, Stbd1, Sult1b1, Sult2a1, Tacr1, Tbc1d9b, Tln2, Tmed2, Tmed9, Tmem53, Tnfrsf11b, Tnfsf12, Tpsb2, Trnt1, Tsku, Ttc5, Ubald1, Ubr4, UGT1A6, Ugt2b15, Urah, Usp2, Vamp1,
Vamp4, Vps33b, Vps51, Wbp1l, Ypel3, Zeb1, Zfp536, Zfp787, Zp3, Zranb3

Down-regulated or lower (315):
Aadac Aadat Abat Acaa2 Acadl Acadm Acadvl Acat1 Acly Acox1 Acox2 Acsl1 Acsl4 Adh1c Adhfe1 Adi1 Auh Ahcy Aifm1 Akr1d1 Aldh3a2 Aldh6a1 Amfr Ammecr1l Ang
Ankrd13c Ankrd46 Apcs Apoa2 Apoa5 Apoc1 Arhgef19 As3mt Asgr1 Atp5f1a Atp5f1c Atp5mc1 Atp5mc3 Azgp1 Bri3 C13h1orf115 C1qbp C4bpa C4bpb Ca3 Calm3 Carhsp1 Ccdc126 Ccl6 Cd302
Cdc42 Cdc50a Cdh1 Cdo1 Cebpa Ces1e Cfi Chchd3 Chdh Chmp5 Chpt1 Churc1 Cideb Cisd1 Cisd3 Cldn3 Cmpk1 Cnn3 Comt Cops6 Cops9 Cox19 Cox7b Cp Cpb2
Cpq Cpt1a Creg1 Crot Cth Cxcl12 Cycs Cyp2a2 Cyp2e1 Cyp51 Cyp7a1 Cyp8b1 Ddc Decr1 Depp1 Dgat2 Dlc1 Dpyd Dusp3 Dynlt3 Echdc2 Eef1b2 Ehhadh Ei24 Eif5
Enpep Enpp3 Erlin1 Etfb F10 Fabp1 Fabp7 Fads1 Fahd1 Fahd2a Fasn Fbxo9 Fgb Fmo1 Fmo3 G0s2 G6pc1 Gars1 Gbe1 Gc Gchfr Gclm Glul Glyatl2 Gnmt
Grpel1 Gstt3 Hadh Hadhb Hao2 Hhex Hmga2 Hmgcs1 Hnrnpm Hp Hsbp1 Hsd17b6 HSD3B Hspa8 Hspe1 Id2 Ier2 Inhbe Itih3 Itih4 Kank1 Kat2b Kgd4 Pnp Lcat
Ldha Ldhal1 Lgals8 Lhfpl3 Lipc LOC120101643 LOC120102456 LOC679725 Lypla1 Maob Map2k5 Masp2 Mcee Mdh2 Mfn2 Mgat4b Mgmt Mgst1 Mif Mpc1 Mrpl15 Mrpl16 Mrpl28 Mrps33 Msmo1
Msrb1 Mtarc2 Ndufa3 Ndufa5 Ndufb11 Nfib Nipsnap3a Nit1 Nit2 Nr1h3 Nr1h4 Nrbp2 Nrep Nsdhl Nt5e Nudt16 Nudt4 Nudt7 Nupr1 Orm1 Pacc1 Pah Park7 Pbld1 Pccb
Pck1 Pemt Pex5 Pfkfb1 Pgam1 Pgrmc2 Phb2 Pigr Pkdcc Pkig Plbd2 Plg Pmpca Pmvk Pnpla2 Pnrc1 Popdc2 Ppa1 Ppp1r3c Prdx1 Prkd3 Prph Pxmp2 Pyroxd2 Rab29
Rcl1 Rdh16 Rdh7 Retsat Rida Rnase4 Rnf128 Rnf130 Rnf19a Rnf8 Rnls Rpl10 Rpl23 Rpl32 Rpl39 Rps11 Rps15 Rps20 Rps3a Rps6 Rps8 Sdc2 Sdcbp Sdhb Sdhd
Selenof Selenop Serpina10 Serpina3c Serpina3m Serpina3n Serpind1 Serping1 Slc16a1 Slc19a2 Slc25a20 Slc25a30 Slc37a4 Slc38a3 Slc40a1 Slco2b1 Smpd1 Snw1 Sorbs1 Sparc Spp2 Srsf5 St3gal6 Stac3 Stag1
Stard7 Stmp1 Sub1 Sult1a1 Sult1e1 Tars1 Tbca Tcp1 Tgoln2 Tm4sf4 Tmem150a Tmem176a Tmem183a Tmem256 Tmem50a Tpt1 Tram1 Tsc22d1 Tspan12 Tspan31 Tst Txn1 Txndc15 Txnip Ugdh
Ugp2 Upb1 Uqcrc2 Uqcrh Vdac2 Vdac3 Vegfa Vmp1 Vtn Wfdc2 Xirp1 Zc3h15-ps3 Zfand6 Zfp354a Zfp36l1
